# estradiol 5757 human GSE26834 sample 3241

Organism: Homo sapiens
Source: Enrichr library Drug Perturbations from GEO
Set type: genes differentially expressed after treatment with a drug or compound
Resource: http://www.ncbi.nlm.nih.gov/geo/

Up-regulated or higher (332):
ABHD2, ACAT2, ACOT7, ACVR2B-AS1, ALDOC, AMN, ANKRD11, ANP32E, ARSJ, ASF1B, ASPM, ATAD2, AUNIP, AURKB, BAG2, BFSP2, BIRC5, BLM, BMAL2, BORA, BRCA1, BRCA2, BRIP1, BUB1B, C14orf132,
C9orf40, CA12, CALCR, CALR, CAV1, CCN5, CCNA1, CCNA2, CCNE2, CCNF, CDC20, CDC45, CDC6, CDC7, CDCA3, CDCA8, CDK1, CDKN2C, CDKN3, CDT1, CELSR2, CENPA, CENPE, CENPM, CENPN,
CENPU, CEP55, CHAF1A, CHEK1, CHM, CITED1, CKS1B, CLPB, CNTRL, COL21A1, CORO1A, CPE, CTSV, CUEDC1, CXCL12, CYP26B1, DCLRE1A, DEPDC1, DGKZ, DHCR7, DHRS2, DIO1, DLGAP5, DNMBP, DTL,
E2F8, EAF2, EFHD2, EGR3, EIF2S3, ENO2, ERCC6L, ESPL1, ETNPPL, ETV4, EXO1, EZH2, FABP5, FANCG, FANCI, FEN1, FERRY3, FHL2, FILIP1L, FIRRM, FKBP4, FKBP5, FN1, FOS, FOXC1,
FOXM1, FRK, FRS2, G6PD, GAL, GALK1, GALNT4, GINS1, GINS2, GINS3, GLA, GLB1L2, GNA13, GNG4, GNL3LP1, GPSM2, GSN, H2AJ, H4C3, HAS2, HBA1, HCK, HELLS, HEY2, HJURP,
HMMR, HOMER2, HOXC4, HOXC5, HOXC6, HP1BP3, HPRT1, HSF1, HSPA4L, IGFBP4, IGSF1, IL17RB, IL1RAP, IL2RB, INSIG1, ISG20, ITGAE, JUND, KCNV1, KIF14, KIF15, KIF18A, KIF20A, KIF23, KIF2C,
KIF4A, KIFC1, KLK12, KNTC1, LGALS3BP, LIG1, LOC100506076, LOC81691, LRIG1, LRP8, MAD2L1, MAGOHB, MAMLD1, MCM10, MCM5, MED24, MELK, MET, METTL4, MFGE8, MGP, MIS18BP1, MITF, MKI67, MLLT11,
MMP10, MNS1, MOCS2, MYBL1, MYBL2, NAB2, NAV2, NBL1, NCAPD2, NCAPG, NCAPG2, NCAPH, NCS1, NDC1, NDC80, NEIL3, NEMP1, NES, NOTCH2NLA, NPY1R, NPY5R, NR5A2, NRGN, NT5DC3, NUSAP1,
NXPH3, OIP5, OLFML3, ORC1, OSGIN1, P2RY2, P4HA2, PBK, PCDHA6, PCP4, PDLIM3, PDSS1, PDZK1, PGR, PIMREG, PITPNC1, PKM, PKMYT1, PLAAT3, PLAC1, PLAT, PLCL1, PLK1, PLK4, PNP,
POLA2, POLD1, PPIF, PPM1E, PRC1, PRIM1, PRLR, PRR3, PRSS23, PSRC1, PTGER3, PYCR3, RAB31, RAD51AP1, RAD54L, RAD9A, RAPGEFL1, RARRES2, RASSF2, RBBP7, RECQL4, RET, RFC2, RFC3, RFC5,
RLN1, RLN2, RNFT1, RPL39L, RPS6KA4, RRM2, RUBCNL, S100A2, SCAMP4, SCD, SCYL2, SDC2, SEMA3B, SEMA3G, SERPINA1, SERPINA3, SERPINE1, SFXN3, SGK1, SGK3, SH3BGR, SH3TC1, SHCBP1, SHH, SKA1,
SLC16A6, SLC19A2, SLC22A4, SLC22A5, SLC29A1, SLC7A11, SLC7A2, SLC7A5, SLC7A8, SMPDL3B, SORBS2, SOX3, SPAG5, SPC25, SPDL1, SPTBN2, SREBF1, SSR3, STARD5, SUSD4, SYBU, SYNE3, TACC3, TAFAZZIN, TEDC2,
TENT5C, TFAP2C, TGFBR3, TIAM1, TIPARP, TK1, TMEM120B, TMEM164, TMPO, TNIK, TOP2A, TPD52L1, TPX2, TRIP13, TSPAN4, TTK, TUBA4A, TUBB2A, TUBB4B, TUBB6, TUBBP5, TUBG1, UBE2C, UCP2, UGT2B15,
UGT2B28, VCAN, WDHD1, WDR76, XRCC3, ZNF711, ZWINT

Down-regulated or lower (268):
GNAI1, IER3, CALML5, CLMN, KYNU, FAM149A, ARHGAP12, RIN2, SYF2, TBX3, PLPP2, PXDC1, RMND1, LYPD3, MIOS, SPON2, PLEKHO1, RAP1GAP2, ADAM2, HEY1, ARHGEF3, ACKR3, ABLIM3, WWP1, PCDH8,
SYT17, LDLRAD4, NDRG1, ERMAP, CPEB1, CXCR4, TGFB3, CLDN9, NBEA, WIPF1, MATN2, PLK2, CERK, ARNT2, GBP2, SUSD6, CDH3, TSPAN12, ANXA3, SH3BP4, GALNT14, ZNF280D, ABCC5, GSAP, NUAK1,
RNF32, ARHGAP5, FBN2, RASGRP1, PLBD1, RWDD2A, HILPDA, PARP8, PRPS1, PLGLB1, BLNK, TNFRSF11B, UTRN, IL1R1, H3C10, PSD3, MED23, EFNB2, H2AC17, LIMCH1, ECH1, NLK, BAMBI, HDAC5, PHYH,
MB, CD55, H2AC8, MAP4K4, TGIF1, BCL6, PCOTH, BTBD8, SEMA3E, RNF144A, SHROOM2, EFHD1, XYLT1, PRELID3A, RBKS, RAB26, PBX1, CRY2, KCNJ8, SPRY1, UBA5, MBOAT2, ELF5, FAM186A, EPHA4,
H2BC5, BTBD7, CAMK2N1, SASH1, AUH, RND3, SLC1A2, FGF13, ZDHHC7, STON1, H2AC6, HCAR3, LOC100509764, ATP2B1, IFT88, RFTN1, ATP8A1, MSMB, CEMIP, H2BC4, GATA6, FAM131A, ADGRG6, KANSL1L, RNASE4,
TFPI, KIF3B, H2BC8, FAM53B, CTSF, NAMPT, EFNA1, SLIT2, NR3C1, SIDT1, EYA2, PLIN2, GLRX, CRIPT, CCN2, FOXO1, SERPINB1, SYCP2, TSPAN1, PDE8B, MYO1B, SPTA1, PODXL, RAB20, OTULINL,
ERBB4, RETREG1, KIAA0513, AUTS2, RPRM, PTPN13, PCSK6, ATP8A2, UPK1A, CTNND2, THNSL2, TIMP3, NCAM2, PDZRN3, CLIC5, ATP9A, HERC6, BCAR3, AHNAK2, MCTP1, FBP1, PLGLA, ST6GALNAC5, NELL2, NUPR1,
GALNT10, KLHL24, IRF1, ZNF350, BIK, KIZ, H2AC7, PRR5-ARHGAP8, ANKRA2, H2AC11, GLCE, ZNF571, IFT81, ACADSB, VAV3, ELF3, CDH18, SIK1, TNS3, GRB14, CSTA, RPS6KA5, ZMIZ1, NEK11, CLSTN2,
TBC1D3H, MME, LIN7A, DRAM1, ALDH6A1, IK, CBFA2T3, LZTFL1, H2BC10, FAM110B, H1-2, ABCG1, TOX3, LMCD1, CSGALNACT1, LIMA1, ANG, MARK1, CTF1, DYNC2LI1, AGTR1, TMEM45A, MLLT3, GHR, CEACAM6,
SLC24A3, GPR143, GBE1, PALMD, MSX2, CBX6, CYFIP2, ARID5B, SGCG, PARP11, KLHL5, H2AC19, LRRC49, RHOBTB1, DDX43, LAMB1, NVL, GABRR2, SOCS2, PJA2, RNF43, LARP6, TGFBI, MCOLN3, RUNDC3B,
KCNN2, SELENOP, ABCB4, AOPEP, ITPR1, FYCO1, TPK1, PIK3IP1, EFEMP1, CCNG2, TMEM131L, SELENBP1, AKAP12, GAREM1, AMPD1, PMP22, ANXA2P1, ADGRL2

Study: GSE26834
